flutamide-4361
Homo sapiens, Harmonizome dataset CMAP Signatures of Differentially Expressed Genes for Small Molecules

Set type: small molecule perturbation
Association: gene-small molecule associations by differential expression of gene following small molecule perturbation
Measurement: gene expression by microarray

Increased expression (99):
APC BCL2 BTNL3 C19orf73 CACNA1G CASP10 CDH6 CFAP69 CFAP70 CR1 CRHR2 CST4 CTIF DAO DGKG EIF3F EIF5A ENTREP2 ERBB2 F13A1 FBXL7 FGF6 FMO5 FRMD1 FUT6
GP2 GPLD1 H4C3 HUWE1 ICOSLG IFIT1 IGL INHBA INHBC JAG1 KCNJ5 KCNJ8 KCNMA1 KCNN1 KLRD1 KRT8 LAT2 LRRFIP1 MAPK8IP1 MEP1B MIER2 MNDA MORN1 MS4A1 MTA2
MXD4 NEURL1 NFATC1 NPY NTS OPRM1 OSBPL10 PACC1 PCDHA10 PIK3IP1 PLCD1 PLEKHG3 PPP2R1B PRDM1 RAB6B RAP2B RASGRP2 RELN RFPL3 RPGRIP1L SCN11A SEMA3G SEMG2 SERPINA7 SIGLEC8
SLC11A1 SLC14A2 SNRNP200 SPON1 SPTBN1 SPTLC3 STAT6 TBXT TGFBR1 TNFRSF11B TNFRSF25 TRD TTC38 TUBB7P UBR2 UCHL1 URB1 UTS2 VCAN VN1R1 WIPF1 ZNF202 ZNF24 ZXDB

Decreased expression (99):
MTCP1, LOC157562, DUSP8, RAC3, KLHL25, PIGN, LINC03124, ELP6, ANKRD36B, SPIN1, SERPINB5, S100A7, PGGHG, TM6SF1, FKBP10, NDE1, CBX2, G6PD, SLC9A2, KIFC1, DLK2, ESF1, ARPIN, RAB40C, SKI,
ENTPD5, VASH2, PLEKHA1, NAA15, RPL10L, ZSWIM1, MBOAT2, FLJ11710, VWA1, DAPP1, METTL16, SCARA3, ERCC2, PACS1, CUZD1, HEY2, FRMD4A, ZNF350, USP27X, KREMEN2, NPM3, INO80D, ASAP1-IT1, TMEM209, DLST,
TRPV6, NUCKS1, TRAF4, ARID3B, PDPR, TSPAN5, ZNF770, SERPINF1, CUEDC1, RASA2, SLC16A7, RND1, ONECUT2, ZNF675, RNF126P1, FAM169A, SLC39A1, CCDC186, PLEKHS1, SMG1, ZIC3, ERN2, NCALD, PLEKHA2, ZNF862,
WWC2, STON1, EXD3, DACH1, KRT24, ZNF747, ZBTB38, FKBP5, AKT2, CDC42EP1, GRAMD1C, KDM8, MIS18BP1, DCAF16, CHD8, TMEM260, NR1D2, XPNPEP3, SLC44A1, LRRC8E, GATA4, ATG16L1, ADAM15, CAMK1
